CRCGN014_HEPG2_24H:P04
Homo sapiens, Harmonizome dataset Carcinogenome Chemical Perturbation Carcinogenicity Signatures

disulfiram 40.0 um perturbation at 24 h in HEPG2 (Carcinogenome)

Set type: small molecule perturbation
Association: gene-small molecule perturbation associations by differential expression of gene following small molecule perturbation
Measurement: gene expression by L1000 assay

Increased expression (146):
- TIMP2 (TIMP metallopeptidase inhibitor 2)
- CNPY3 (canopy FGF signaling regulator 3)
- HSPA1A (heat shock protein family A (Hsp70) member 1A)
- TUBB6 (tubulin beta 6 class V)
- FOSL1 (FOS like 1, AP-1 transcription factor subunit)
- SQOR (sulfide quinone oxidoreductase)
- LCN2 (lipocalin 2)
- GPATCH8 (G-patch domain containing 8)
- POLD4 (DNA polymerase delta 4, accessory subunit)
- INPP1 (inositol polyphosphate-1-phosphatase)
- XPNPEP1 (X-prolyl aminopeptidase 1)
- SLC35F2 (solute carrier family 35 member F2)
- UBQLN2 (ubiquilin 2)
- NR1H2 (nuclear receptor subfamily 1 group H member 2)
- MAP7 (microtubule associated protein 7)
- MVP (major vault protein)
- ALAS1 (5'-aminolevulinate synthase 1)
- CHN1 (chimerin 1)
- TOMM34 (translocase of outer mitochondrial membrane 34)
- SFTPB (surfactant protein B)
- ADGRE5 (adhesion G protein-coupled receptor E5)
- RELB (RELB proto-oncogene, NF-kB subunit)
- PSMD2 (proteasome 26S subunit ubiquitin receptor, non-ATPase 2)
- BZW2 (basic leucine zipper and W2 domains 2)
- TENT4A (terminal nucleotidyltransferase 4A)
- ASCC3 (activating signal cointegrator 1 complex subunit 3)
- EPN2 (epsin 2)
- IER3 (immediate early response 3)
- ANGPTL4 (angiopoietin like 4)
- TBPL1 (TATA-box binding protein like 1)
- CDPF1 (cysteine rich DPF motif domain containing 1)
- GADD45A (growth arrest and DNA damage inducible alpha)
- DYNLT3 (dynein light chain Tctex-type 3)
- ZMYM2 (zinc finger MYM-type containing 2)
- S100A4 (S100 calcium binding protein A4)
- CBR3 (carbonyl reductase 3)
- EGR1 (early growth response 1)
- MAP7D1 (MAP7 domain containing 1)
- DFFA (DNA fragmentation factor subunit alpha)
- SOX4 (SRY-box transcription factor 4)
- BAD (BCL2 associated agonist of cell death)
- GOLT1B (golgi transport 1B)
- ABCC5 (ATP binding cassette subfamily C member 5)
- TIMM22 (translocase of inner mitochondrial membrane 22)
- PTPN14 (protein tyrosine phosphatase non-receptor type 14)
- ELL2 (elongation factor for RNA polymerase II 2)
- KIFBP (kinesin family binding protein)
- SLC75A1 (solute carrier family 75 member 1)
- IKZF1 (IKAROS family zinc finger 1)
- BTG3 (BTG anti-proliferation factor 3)
- DHRS7 (dehydrogenase/reductase 7)
- GRB10 (growth factor receptor bound protein 10)
- ITGAV (integrin subunit alpha V)
- SHB (SH2 domain containing adaptor protein B)
- PSME3 (proteasome activator subunit 3)
- PIGT (phosphatidylinositol glycan anchor biosynthesis class T)
- TRIB1 (tribbles pseudokinase 1)
- EN1 (engrailed homeobox 1)
- VGLL4 (vestigial like family member 4)
- MAGEA4 (MAGE family member A4)
- SHC1 (SHC adaptor protein 1)
- DNTTIP2 (deoxynucleotidyltransferase terminal interacting protein 2)
- FUT1 (fucosyltransferase 1 (H blood group))
- PPARG (peroxisome proliferator activated receptor gamma)
- GLRX (glutaredoxin)
- KCNA1 (potassium voltage-gated channel subfamily A member 1)
- CCP110 (centriolar coiled-coil protein 110)
- KDM5C (lysine demethylase 5C)
- YIPF3 (Yip1 domain family member 3)
- TXNRD1 (thioredoxin reductase 1)
- MCUR1 (mitochondrial calcium uniporter regulator 1)
- TERF2IP (TERF2 interacting protein)
- SLC35F6 (solute carrier family 35 member F6)
- EIF6 (eukaryotic translation initiation factor 6)
- ZPR1 (ZPR1 zinc finger)
- TPM4 (tropomyosin 4)
- AGO2 (argonaute RISC catalytic component 2)
- TEX10 (testis expressed 10)
- CCNJL (cyclin J like)
- PTMS (parathymosin)
- PSMD9 (proteasome 26S subunit, non-ATPase 9)
- PPY (pancreatic polypeptide)
- TICAM1 (TIR domain containing adaptor molecule 1)
- ERCC1 (ERCC excision repair 1, endonuclease non-catalytic subunit)
- VSIG4 (V-set and immunoglobulin domain containing 4)
- SMARCD1 (SWI/SNF related BAF chromatin remodeling complex subunit D1)
- TP53BP2 (tumor protein p53 binding protein 2)
- CLTB (clathrin light chain B)
- ITGA10 (integrin subunit alpha 10)
- OSBPL3 (oxysterol binding protein like 3)
- TREM2 (triggering receptor expressed on myeloid cells 2)
- TMEM39B (transmembrane protein 39B)
- ZW10 (zw10 kinetochore protein)
- RALB (RAS like proto-oncogene B)
- LRRTM2 (leucine rich repeat transmembrane neuronal 2)
- FRYL (FRY like transcription coactivator)
- CFLAR (CASP8 and FADD like apoptosis regulator)
- ASH1L (ASH1 like histone lysine methyltransferase)
- RAB5C (RAB5C, member RAS oncogene family)
- DHX15 (DEAH-box helicase 15)
- LAP3 (leucine aminopeptidase 3)
- TMEM265 (transmembrane protein 265)
- CLEC5A (C-type lectin domain containing 5A)
- NFKB1 (nuclear factor kappa B subunit 1)
- PIH1D1 (PIH1 domain containing 1)
- FOXO3 (forkhead box O3)
- KCNJ6 (potassium inwardly rectifying channel subfamily J member 6)
- FKBP8 (FKBP prolyl isomerase 8)
- CTSF (cathepsin F)
- AQP3 (aquaporin 3 (Gill blood group))
- HSPA1B (heat shock protein family A (Hsp70) member 1B)
- MMP2 (matrix metallopeptidase 2)
- ZNF574 (zinc finger protein 574)
- PLAUR (plasminogen activator, urokinase receptor)
- ADORA3 (adenosine A3 receptor)
- CTSL (cathepsin L)
- PAFAH1B1 (platelet activating factor acetylhydrolase 1b regulatory subunit 1)
- PAFAH1B2 (platelet activating factor acetylhydrolase 1b catalytic subunit 2)
- LGALSL (galectin like)
- GJB5 (gap junction protein beta 5)
- GPER1 (G protein-coupled estrogen receptor 1)
- LUZP1 (leucine zipper protein 1)
- SMURF1 (SMAD specific E3 ubiquitin protein ligase 1)
- MTMR2 (myotubularin related protein 2)
- FRS2 (fibroblast growth factor receptor substrate 2)
- UBE2W (ubiquitin conjugating enzyme E2 W)
- SCAMP2 (secretory carrier membrane protein 2)
- IFNAR1 (interferon alpha and beta receptor subunit 1)
- FOXD1 (forkhead box D1)
- ITPKC (inositol-trisphosphate 3-kinase C)
- MLLT11 (MLLT11 transcription factor 7 cofactor)
- SMAD3 (SMAD family member 3)
- ZFP36 (ZFP36 zinc finger CCCH-type)
- SERTAD2 (SERTA domain containing 2)
- SOCS5 (suppressor of cytokine signaling 5)
- MCOLN1 (mucolipin TRP cation channel 1)
- FURIN (furin, paired basic amino acid cleaving enzyme)
- APH1B (aph-1B gamma-secretase subunit)
- AARSD1 (alanyl-tRNA synthetase domain containing 1)
- GNAI1 (G protein subunit alpha i1)
- HOXD1 (homeobox D1)
- DCC (DCC netrin 1 receptor)
- PHC2 (polyhomeotic homolog 2)
- AHNAK2 (AHNAK nucleoprotein 2)
- LPAR2 (lysophosphatidic acid receptor 2)
- RAB43 (RAB43, member RAS oncogene family)

Decreased expression (144):
ST6GALNAC2, ISOC1, FGFR4, LDHD, IDH1, ZDHHC6, ABCB6, IARS2, HERPUD1, B4GAT1, CEBPA, USP6NL, ACAA1, TCTN1, PGM1, UGDH, CDKN1B, FDFT1, ANKRD10, HMGCS1, SLC2A6, PLEKHJ1, ETFB, GALE, PYCR1,
PECR, HADH, TMEM97, SOAT2, ERBB2, TCERG1, NISCH, KDM3A, CDC20, RFC2, HMGCR, C5, PYGL, DNAJA3, PSRC1, GDF15, NT5DC2, C2CD5, SLC5A6, SLC25A13, PLCB3, PLA1A, NIPSNAP1, ECH1, COG2,
SLC37A4, KLHDC2, AMBP, SUPV3L1, PHGDH, PTCD1, LBR, BNIP3, DAG1, AGL, DSG2, DCXR, OXSM, DENND2D, SERPINC1, GAA, OXA1L, ETNK2, ALDH1A1, ALDOC, A1CF, NSDHL, OXSR1, RPS4Y1, ERLIN2,
ALDH4A1, ARSL, APOM, PCYT2, PCBD1, SYNE2, CBR4, AMT, AHSG, SLC25A1, MBL2, PROS1, SCARB1, ARFIP2, PLOD3, APOA2, TRAP1, UBE3C, MYLK, DHRS4, PSME1, MSH6, HYOU1, RMND1, CD200,
VAV3, GYG2, CNDP2, EHHADH, DENND10, PNPLA3, UGT2A3, PCCB, PSPH, SLC16A6, SCD, PCK2, ZNF318, CCNA2, ZMIZ1, PTCD3, COG7, NEK4, PAAF1, ASGR1, FABP1, NNT, VTN, TESK2, CA5A,
GLDC, MTERF3, TSTD1, MATN2, FADS2, COX15, TRIM37, RPIA, PAH, DDX3Y, APOC3, MLEC, ITIH2, ORM2, ANG, PSMG1, TRAPPC8, AGMAT, FOXA2
